Gene list: GSE149943_1_v_3_cd8a_mouse
Species: Mus musculus (genes given as human orthologs)
Database: Harmonizome dataset RummaGEO Gene Perturbation Signatures
Description: ielp ctrl replicate strain c57bl/6 thymus thymic iel precursors (ielp) population tcrb+cd4 cd8a cd5hi cd122+h 2kb+ cd44 pd 1hi cd4 cre lrffl/fl vs ielp lrf ko replicate strain c57bl/6 thymus thymic iel precursors (ielp) population tcrb+cd4 cd8a cd5hi cd122+h 2kb+ cd44 pd 1hi cd4 cre+ lrffl/fl (RummaGEO, )
Study: GSE149943
Link: https://rummageo.com/term-search?q=GSE149943
Set type: gene perturbation
Association: gene-gene perturbation associations by differential expression of genes across RNA-seq samples from NCBI GEO
Measurement: gene expression by RNA-seq

Increased expression (422):
AAGAB, AAMP, ABCF2, ACAP1, ACSL4, ACTN1, ACTR1B, ADAM11, ADAM9, ADAMTS7, ADAMTSL2, ADCY6, ADGRG1, AFAP1, AGRN, AKAP5, AKT2, ALDH7A1, ALDOA, AMZ1, ANXA4, AP3B1, ARAP3, ARF3, ARHGEF25,
ARHGEF40, ARMC7, ARRDC3, ARVCF, ASPHD2, ATOH8, ATP13A2, ATP1B1, ATXN10, AUTS2, AZIN1, B3GNT5, B4GALT7, BAG2, BAP1, BATF3, BCL7C, BCLAF1, BEX2, BICD2, BIN2, BNIP5, BRD10, BRD7, BRME1,
BTRC, C19orf12, C1orf21, C1orf50, C1QL3, CABIN1, CABLES1, CADM4, CAND2, CAPN3, CARMIL2, CCDC102A, CCDC106, CCDC120, CCDC40, CCDC8, CCNG1, CCR9, CD248, CD5, CD63, CD7, CD81, CD8A, CDC16,
CDC37, CDK5RAP3, CEBPD, CELF5, CEP162, CHRNB1, CLDN10, CLIC4, CLSTN1, CLTA, CNN1, CNN3, CNNM3, COLQ, COX6B2, CPNE1, CPXM1, CRABP2, CRYBG1, CSAD, CTSL, CUL7, CUX1, CYTH4, CYYR1,
DBN1, DCHS1, DDX25, DLG3, DLGAP4, DMTF1, DMTN, DNAAF1, DNAJB11, DNAJC9, DNMT3A, DNTTIP2, DRC9, DRG1, DTX2, DTX3, ECEL1, EDEM2, EDEM3, EFCAB5, EFEMP2, EHD1, EHMT2, EIF1B, EIF5B,
EMID1, EMP1, ENPP5, ENTPD1, EPB41L2, EPB41L5, ERC1, ESRP2, EYA3, EZR, FAM193B, FBRS, FBXW8, FGF13, FGFR1OP2, FILIP1L, FIP1L1, FKBP4, FLOT1, FLT1, FOXA3, FOXO1, FRMD4B, FRMD8, FSCN1,
FYN, FYTTD1, G3BP1, GFI1, GFPT1, GGA2, GGN, GIT2, GLB1, GLIS2, GM2A, GNAS, GNG3, GOSR1, GPATCH4, GPR12, GPRASP1, GPRASP2, GSN, HEYL, HFM1, HMGN2, HOMER2, HP1BP3, HSDL2,
HSP90AB1, HSPA12B, HSPA8, HSPH1, ICAM1, ICE2, IGDCC3, IGF2, IGSF3, IMPA2, INTS14, IRAK1, ISY1, ITGB1, ITK, JADE3, KCNE1, KCNH3, KDM4B, KIAA1191, KLC3, KLKB1, KRABD3, LAMC1, LAT,
LCP1, LGALS7, LINS1, LMAN2L, LOC728392, LRRC1, LRRC42, LSP1, LSS, LTA4H, LTB, LUC7L3, MACO1, MAGED1, MAN1C1, MAP2K1, MAP7D1, MAPK8IP1, MARCKSL1, MBD3, MBD4, MBNL1, MCAM, MCOLN3, MEN1,
MEX3A, MFAP2, MFNG, MFSD8, MGAT3, MICALL1, MORF4L1, MRAS, MTA2, MVD, MYH10, MYL2, NAP1L4, NCKAP1, NDRG2, NDUFAF4, NHSL1, NISCH, NKD1, NOD1, NOTCH3, NRAS, NRP2, NT5C, NXF1,
OR14J1, OTUD5, P3H4, P4HA1, PACC1, PAF1, PALM, PCOLCE2, PDE3B, PDE4D, PDGFB, PDZK1, PFKFB3, PFKL, PFKP, PGRMC1, PHACTR2, PHC1, PHETA2, PHF19, PHPT1, PIGQ, PKM, PLAC8, PLEKHA2,
PLK2, PLOD1, PLXDC2, PMEPA1, PNCK, PNMT, POLR3E, POU6F1, PPM1B, PPM1L, PPP1R14B, PRKCSH, PRR36, PRRT1, PRXL2A, PTDSS2, PTH1R, PTK2B, PTK7, PYGL, RAB7A, RABL2B, RANGAP1, RBM22, RBM5,
RCC2, RCCD1, RCN1, RCN3, RCOR2, REPS1, RGS3, RIC1, RIN3, RIPOR1, RND2, RNF130, RNF166, RNPEP, RPGR, RRP12, RSRC2, SARDH, SATB1, SCARA5, SCMH1, SCN4B, SDC1, SDSL, SELENOO,
SEMA4A, SEMA4C, SENP3, SENP6, SF3A3, SH3BP1, SH3BP5, SH3GLB2, SH3RF1, SHANK3, SIPA1, SLA2, SLC18A2, SLC25A22, SLC25A23, SLC43A1, SLC44A3, SLC45A3, SLC4A4, SLC75A1, SLURP2, SMARCA1, SMARCD1, SMARCD2, SMC4,
SMG8, SMIM3, SMPD2, SNX33, SOX1, SPOCK2, SPSB1, SRSF12, SS18, STAT5A, STIM2, STIP1, STK4, STX1A, STYK1, SUSD2, SYP, SYTL3, TAB1, TAGLN3, TAL1, TANC1, TCERG1, TEX10, TEX9,
TIPARP, TM6SF1, TMCC3, TMEFF1, TMEM106B, TMEM121B, TMEM201, TMEM41B, TNFRSF13B, TNFRSF1A, TNFRSF25, TNNT3, TOMM34, TPM2, TRAF4, TRAF5, TRERF1, TRIM35, TRIM59, TRPC4AP, TSPAN6, TSPAN9, TSPYL2, TSPYL4, TSTD2,
TTC3, TUBB3, TUT4, TWF2, USP11, VANGL2, VPS37B, WDR1, WDR86, WNT11, XYLT2, ZBTB10, ZBTB47, ZDHHC18, ZDHHC9, ZFAND3, ZFP1, ZFTA, ZGRF1, ZNF354C, ZNF358, ZNF692

Decreased expression (298):
MAPK11, TAP2, HSDL1, RELA, CD82, ANXA2, RRM2, HADH, CD74, PIK3R3, PLK1, PIWIL2, PAQR4, TIPIN, TMUB1, CRPPA, MAG, RPL29, GUCD1, SCARB1, SCPEP1, KCTD17, GPR18, HNRNPLL, NMRAL1,
SLC68A1, SMAD1, PFKM, RRM1, DNAJC12, ABTB3, LGALS3BP, CCNF, PXYLP1, ICOS, GCSAM, STMN1, BUB1, CLIP2, MELK, IL21R, TM6SF2, DESI1, BLVRA, COPG2, KCNK10, PHYH, TAPBP, CCNB1, ITGB7,
RPS23, CDCA8, TJP2, CMKLR1, SEPTIN3, IRGC, SLC29A1, CHSY1, MYO1F, BIRC5, BCKDK, GPR68, CFAP69, PWWP2B, SEC24D, IL10RA, CHST14, DEPDC1B, GSTO1, NIPAL1, PBK, PSMB9, SLAMF6, PTPN5, FUZ,
GDPD5, CPT1A, SETX, TRH, B4GALNT1, LGALS1, PSME2, HLA-DMA, VAMP8, MLLT10, ID3, PARK7, STK38, PCK2, WBP2NL, CEP41, CRTAM, KIF11, WWP2, PCDH7, CENPP, IGFBP4, LYRM9, RIDA, NFKBID,
TUBB4B, TACC3, RUNDC3A, GLRX, CIAO2A, CLCN4, MAPK12, PIGC, TBC1D4, RABGAP1L, NFKBIA, ST14, IQGAP2, COL5A3, KPNA2, SPRY1, AKR1B1, METTL21A, IMPDH1, COL15A1, CA2, IDH2, SIAE, MCIDAS, PTPN7,
ISG20, ITGA6, B4GAT1, GSR, APOBEC3H, PLPP1, IGF2BP1, TSEN54, TM7SF3, ARC, NABP2, PDLIM7, SFMBT1, TEF, ITM2C, PSAT1, BATF, MCTP2, NCF4, IGF1R, RBL1, ANGPTL4, PRODH, PSMB8, SERPINI1,
WLS, ITGA9, S100A4, UCP2, HERC3, RGS16, HCST, QDPR, LIMD2, SLC25A12, GRN, GSAP, CCDC92, TIMP2, TSPAN5, SALL2, PPIC, CTSS, RPL14, XRN2, TSPAN32, TUBA1B, CDK1, DUSP7, TIPE2,
RTP4, RSPH1, HSD11B1, H1-0, RAMP1, BHLHE40, BCL3, QPCT, POU2AF1, NIBAN1, IFIH1, MIF4GD, B4GALT5, CYS1, PFDN1, CST7, FXYD5, HGSNAT, PKP3, ST6GALNAC3, SDC3, AKIP1, QSOX1, CCNB2, FADS1,
LFNG, TESC, OSBPL9, YPEL3, IFI27L2, TRAF1, RBKS, EDC3, TSNAX, METRN, GPX4, PHGDH, SLC48A1, SFXN3, STIM1, MYG1, CD44, TNS4, LEPROT, ACSS2, RHOF, PIK3IP1, SELL, SPTB, EGLN1,
CDC20, ACADL, HOPX, GIMAP4, PPIP5K1, GPC1, S100A1, PPIL1, PDE4A, NME4, LY6K, NUDT18, SLC9B2, PROM1, RRAS, TRADD, GPR162, LMO1, LAG3, IL4R, DTX1, UBE2C, MACROD1, CAPN11, EML3,
ABCB9, C3orf52, TYMS, SDHAF4, LY6E, TMEM219, EVI2A, RCAN3, AP1M1, MYL1, EIF2AK2, CRYL1, CD83, TRAF2, GPR15, MXD3, NFATC1, MIXL1, CRMP1, TAGAP, RFLNB, ZBTB7A, ASS1, HMGB2, RNF135,
CD9, BZW2, LAX1, PRDX2, HINT2, TMBIM1, LGALS9, ATP9A, TBCC, KIAA2012, LITAF, NENF, HCFC1R1, VRK3, NOX4, SMIM36, SDHAF1, MBLAC1, ITM2A, DUT, LEF1, SHC1, SFRP5
